CRCGN013_HEPG2_24H:K07
Homo sapiens, Harmonizome dataset Carcinogenome Chemical Perturbation Carcinogenicity Signatures

vorinostat 20.01 um perturbation at 24 h in HEPG2 (Carcinogenome)

Set type: small molecule perturbation
Association: gene-small molecule perturbation associations by differential expression of gene following small molecule perturbation
Measurement: gene expression by L1000 assay

Increased expression (1000):
CDPF1, TBC1D10C, PIK3R4, DNM1, ST3GAL5, ALDOC, ZDHHC6, SKIC2, H2BC21, STX1A, MCOLN1, FOXO4, PLA2G15, POLD4, PTPN1, STIMATE, H2BC12, HSPA1A, TAC4, STXBP1, LGMN, CCND3, DFFA, ADRB2, ALAS1,
BCL7B, GNAI2, HMG20B, ARFIP2, MALT1, STUB1, GRWD1, LSR, EGR1, ZFP36, TCEA2, FCHO1, TMCO1, TMEM50A, UBE2L6, ABCF3, H1-2, CBR1, CARMIL1, AMDHD2, CAB39, RMC1, RPP38, PDE6D, HERC6,
SLC25A4, CDC45, PPARD, RPS6KB2, PLCB3, NIT1, GCDH, H2BC5, TNFSF9, ABHD6, H2BC9, AARS1, FOS, SMARCD2, TERF2IP, SLC2A6, UNC93B1, LRP10, ATG2A, STAT1, CCDC92, PIK3R3, MOK, PPP1R13B, CNPY4,
NR1H2, RPS6KA1, LRPAP1, HAT1, ZBTB48, CYB561, RING1, PARP6, TRAFD1, DHDDS, SETD3, GRN, BORCS6, H2BC4, GTF2A2, RAB11FIP1, SFTPB, ANO10, RSU1, CLEC16A, SNAP29, POLG2, SPSB3, CASP9, KCTD13,
TOP6BL, TBC1D31, SLC25A44, SPEG, DNAJB2, KDM3A, RBBP5, RTN2, CCL3L3, ATP6V1E1, IRF3, HERPUD1, CALM3, BNIP3L, SLC25A28, ATP6V0B, ARHGEF18, BPHL, TRAPPC14, IFI6, CDK7, MNAT1, H2AC19, UBE3C, RAB21,
YJU2B, CGRRF1, KCTD17, ABCA7, RUBCN, TSPYL2, CDK2AP2, POP5, NCOA3, STAT3, GDI1, SDK2, INTS3, NFKBIL1, DYRK3, PHF1, FRS2, UFD1, ZFC3H1, GFOD1, WDR47, SEC61A2, SIGIRR, SCYL3, FKBPL,
STXBP2, GPR137B, TIPARP, MRNIP, H2AC6, CPSF4, NUP93, COG2, EBNA1BP2, DNAJB1, CCDC28A, ORMDL2, MAST3, LZTR1, HPS5, ATP6V0C, CSRNP2, DHX16, CTR9, NPDC1, PRUNE1, AGER, HSPA1B, TBXA2R, CREG1,
ADIPOR1, CMTR1, PLK3, DRC11, FAM117A, CHMP1A, HMOX1, SQSTM1, TUFT1, PWWP3A, WIPF2, ZNF205, MARCHF2, ULBP2, NOSIP, CLPTM1, VPS9D1, TLE6, DRAP1, PBXIP1, SMIM44, PAF1, MLLT11, RBKS, KHDC4,
TCF15, ARAP1, MKNK1, NOTCH1, CHERP, PLPPR2, YPEL5, TEAD3, GIPC1, GPN3, GPR162, CYTH1, TRIM62, IRF7, USB1, CACTIN, SAP25, IGFBP3, SMARCD3, TARS2, PRPF18, USP18, CD180, HOOK2, NME7,
ELAVL3, CACNA1B, SUPT5H, DHX58, ZDHHC11B, IFIT1, MAN2B1, INTS5, GIT1, DPF1, DHX29, ISG15, ERCC2, OGA, MN1, CHMP6, RND1, ZNF646, AMN, PMP22, PIP5K1C, APBB3, PI4K2A, TDRD7, IRF9,
GET1, SYP, CYP46A1, APH1B, CYTH3, PLCH2, CLBA1, ASB6, CLSTN3, ZNRD2, AP5Z1, ESS2, GPATCH8, TMEM50B, EFNA3, GBA1, RNF25, PIAS3, MADD, KIF5C, BBS4, MTERF3, WDR19, UPF2, NDUFV1,
GOLGB1, ARL3, WDR37, PPFIA3, RHOT2, CALCOCO1, CLDN9, SF3B4, RCE1, VAMP7, PXMP4, ABCC5, USP20, SHARPIN, ACTR5, DOHH, AAMDC, HECTD3, NECAP2, HPSE, CYCS, TTLL3, DYNC2I1, DNAAF8, KIAA1614,
TIMP2, CAP1, WHR1, CORO7-PAM16, H2AC7, FBXO2, ZNF34, DZANK1, SLC27A6, RBM6, ZFTRAF1, ABHD11, NFS1, SETD1A, CCL4, SMYD3, COLQ, TYW2, UBE2Q1, CNNM4, IZUMO4, COG4, OTUD3, MAP2K1, SF3B2,
ABHD4, TMEM41B, ROM1, CUL9, PAFAH1B3, TOMM40, HEATR6, SLC8B1, GNL1, C2CD3, CYP2A13, OSTM1, DCAF6, GAL3ST4, LIN37, PRX, AGAP4, SIRT7, ACTR6, CCS, TBC1D15, GOLGA7, MICA, ICAM5, TEX2,
EFHC1, YIPF1, HINFP, GET3, SNAPC2, ZMIZ2, TBX4, PICK1, TUSC2, PDE1B, SAP130, TUBA4A, HERC5, BMPR2, SFTPC, FUZ, ATP10D, MTCH1, SDHB, CD81, RECQL4, PPP1R10, SBDS, RER1, KIAA0513,
IDUA, NXPH4, IFI44, CNPY3, AP3B2, POLR1A, UBXN1, PSMD2, MORN1, DNTTIP2, SUGCT, DSE, DRC9, PTP4A3, GSTP1, ATP1A3, BRMS1L, TPST1, AKAP8L, ZNF212, SLC12A9, VPS45, CEP131, KCTD5, CCNA1,
GRINA, MACF1, TNFSF12, MAPK8IP3, ID2, NT5C2, ARF3, NUP133, ADGRL1, TP53BP1, PRSS53, LDHC, KLHL26, ANKS1A, UBE4A, PITPNM1, ADRA2B, APBB1, CYTH4, PRKCZ, OCEL1, PAIP2B, MARK4, ABHD8, MYT1,
MAPK8IP2, NAB2, GM2A, IQGAP1, GDAP1L1, ETV6, SIPA1, IFI27, SCPEP1, H1-10, UBN1, PI4KA, TAF1C, SPEF1, MTERF4, RIGI, TM7SF2, RAB3A, SLC22A17, PHKG2, CAND2, CALHM2, RASL12, TCFL5, RB1CC1,
ACAD10, GPAA1, ANKZF1, IFI44L, CFB, BIN3, MVD, BUD31, CDH15, TESK2, MLF1, NGF, ZCCHC14, ATF7IP2, TUT1, SLC9A5, CSNK1G1, SRP54, SEMA6C, SFTPD, NT5DC3, GNA11, CSRP1, S100A14, CACNA2D2,
UBTD1, ABCB9, BAHD1, CALM1, RUNX3, COPS7B, BAD, YY1AP1, BAMBI, MTMR14, HSD17B10, SHFL, DGCR2, EFCAB14, WBP2, SLC46A3, CYP11B2, EMP2, RIMS3, WDR44, CCDC71, PRKCB, NCAPD2, CEP70, ARC,
KDM5A, GNB5, MAPK3, LRCH4, CFAP20, IQCC, PTGIR, ROGDI, HIF1AN, SNIP1, DNMT3A, CDKN2D, SH3BP1, PEX11B, NUDT9, RNF167, HDAC5, TNFRSF13B, CDK11A, NIF3L1, CITED2, PPP1R11, SH3BP5, DGCR6L, CYB5R1,
INPP5A, IQCE, MAGEB2, GMPPA, ATP13A2, UNC45A, TEX14, TRPM4, MED15, TMEM40, ARL4C, NCOR2, REEP2, TRIM11, SEC24C, METTL25B, RASGRP2, TRADD, ANAPC2, CYP17A1, HSD17B14, MSTO1, ALX3, HSPBAP1, STRADA,
ATG4B, DAPK3, WIPI1, ABHD17A, PRR13, ACBD4, MAPRE3, LAIR1, MLF2, IDI1, DHX57, TRAPPC10, HRH3, ATAD3A, SNTA1, TMEM59L, KATNIP, SH2B1, ARHGAP25, IFT27, MEA1, ASCL1, NRBF2, FBXL18, VAC14,
HAND2, MFAP4, ZNF324, AP1B1, TTC1, DKKL1, KRT3, PAOX, LTBP4, FOLR3, ZBTB22, YIPF2, SENP2, CEP72, DLL3, DCLRE1B, FIG4, FOSB, PCDH17, UBL5, SIN3B, MX1, MUS81, RNMT, PSMD9,
GABRD, IFI30, AAGAB, LYPD3, TPMT, ITM2C, FGD6, PGGHG, SLC52A2, NAA10, FTSJ3, IFT57, RUSC2, MYLIP, GOLGA3, SYT12, MSH5, GTF2H4, LOC124900388, CORO1B, PDCD6, ASTE1, ERCC6, DMPK, FER,
BRD9, TSNAXIP1, DPH2, RTF2, STX5, RAB4A, ATOSB, KATNB1, LAMP3, PRR14, TSC22D4, HSPA14, SIX1, NTRK1, FANCE, DDX49, NELFE, EHMT2, SOX15, TBX19, ARHGAP4, EHD4, WDR73, ZSWIM8, CRYM,
CPEB1, GMCL1, VAMP4, PPP2R5B, ZNF696, BICRA, KLHL36, EXOC2, UNC13A, HS3ST2, NGB, UCP2, KIF2C, H2AC25, AASS, UCN, SMIM29, PDCD1, SPI1, RABGEF1, CORO1A, TAF2, ALKBH4, SAFB2, SMTN,
CCIN, LOC112694756, BMS1, SRD5A1, BCCIP, MUTYH, COG7, SUGP1, NRDC, PGPEP1, RNF5, SMPD1, FKBP6, PCBP3, INSM1, KCNS3, ADAP2, DAG1, MAGEA9B, NLRP2B, KIF3C, MUC3B, KLHDC10, MAP1S, RBBP6,
HERC1, EEF1AKMT4-ECE2, TCF7L1, SAMD14, IGFALS, BAK1, WIPI2, RIC8A, STN1, TARBP1, ZKSCAN5, ABCA3, ATP6V0A1, RIDA, H2AC11, SLC4A3, DNAJB5, RUNDC3A, CYTH2, HPCAL4, LTB4R, GPHRA, KLHL7, MC1R, ZNF444,
HSD17B6, FUT1, GSTT2B, TNRC6B, CDK20, SLC34A2, IFT38, ASIC4, FBXL12, LCMT1, CREB3L2, MEGF6, TRIM37, LILRB1, ATP6V1C1, INO80B, SLC9A1, GDAP2, WFS1, SH3GL3, OPLAH, SPTLC2, ARL8B, ACKR3, PNPLA6,
TPGS1, CSNK1G3, TSEN34, ZER1, MMUT, AKR7A2, CHMP1B, HDAC7, AGPAT1, SUSD4, SPAG8, ABCG1, CDKL3, CSPP1, RBMY1J, RSF1, ENGASE, THEMIS2, MEF2D, CTBP2, ZMYM1, NYNRIN, TPST2, CDK5RAP3, CDC37,
KIFBP, OSGIN1, ANKRD46, DNAI1, NDUFS7, NFIL3, GAK, UAP1L1, FAM3A, ZNF277, CLIC3, ZNF768, RBM4B, TRIP6, NEK11, FBLN2, ZXDC, TRAPPC3, IPPK, HPCA, IL10RA, CCDC9, DCAF13, MATK, RND3,
DTX2, TRAPPC6A, ECD, APBA1, MYO16, ADAM30, CELF3, RASSF7, PIAS1, CD47, IRF8, CACNB3, ICE1, NOX5, NOC2L, ARVCF, CHCHD7, AHDC1, KRI1, BAIAP3, MAP3K3, ATOX1, IL11RA, DLGAP4, KCNAB2,
CRK, WNT6, RASA4, FAM193B, DUSP28, SAP30L, FBXO46, DNAH3, GAS6, DNAH6, SIRT2, EXOC1, SPATS2, MDFI, LDB2, EPHB1, RAB6B, CD300A, ELL, DMAP1, DOK7, SDF2, SLC10A3, MON1B, PCDH1,
GADD45B, SDF2L1, USP8, DNAJC8, TPPP, LOC124904395, E4F1, GIGYF2, PEX16, HABP4, TSPYL5, HIBCH, LAMC3, THAP7, YPEL1, FUCA1, POLM, TRNAU1AP, GSDMB, TMEM176B, UQCRH, B4GALT7, ETV7, DBNDD2, TMEM134,
RGS9BP, FBXL15, IER2, ATP6V1H, HSPB2, ADAR, INKA2, VPS4A, TSR3, PTGES2, STAT2, TMEM121, IDH3A, DEF8, RAB11FIP5, EML1, UBE2W, NCAN, SAMD9, FCN3, SLC50A1, SZT2, NFKBIE, RNF13, LARP4B,
AVIL, PCMT1, CDC50B, AKAP3, RNF40, PLEKHO2, GNG7, PARD6A, DVL2, SLC35A3, OPTN, HPGDS, NSUN5, FOXC1, ATG9A, ING1, WBP1L, PRRC2A, LTA, AXIN1, ORC4, ASAP3, CSF1R, RPS6KB1, TCAP,
ERC1, GPATCH2L, PKD1, NPC1, VRTN, ABI1, BBC3, MOSPD3, REL, CPLX3, GPC1, ATG101, SLC6A16, DAAM2, IRAK4, NPHP4, OSGEPL1, ZNF574, SART1, EDC3, CHMP5, INPP5K, KYAT1, PPM1G, IER5,
NCDN, TBL3, SCGB1A1, ASMTL, RARRES1, MXI1, UBXN7, PPME1, ERGIC2, UBE2S, GABARAPL2, SEC31B, MRPS10, MICB, GNA15, BORCS8, GCAT, PIK3C2A, MICALL2, CTF1, TRMT2A, MPPED1, HAGH, CCSER2, LAGE3,
ZGPAT, TREM2, CATSPER2, CARD14, SPCS1, SLC6A15, LSM1, MAP3K14, ASCL3, DYRK1B, ICMT, SOX2, SLC35A1, MAP4K2, ZNF692, ZNF224, ADARB1, MOGS, GSTM4, RRAGC, SIGLEC1, PIM2, CRIPT, SLC24A3, OGFOD2

Decreased expression (722):
HMGA2, FHL2, CDKN1B, MYC, ETFB, KEAP1, SLC25A13, DSG2, SLC5A6, CRYZ, PCCB, PGM1, CD320, DERA, CCDC86, TIMM9, GDF15, PLOD3, PCBD1, NFKBIA, SLC35F2, DCTD, PSMG1, CNDP2, TRIB3,
B4GAT1, ADI1, DECR1, PLK1, FOSL1, RPIA, UBE2C, CDK4, LSM6, IGF2BP2, CCNA2, IARS2, TLCD3A, TNFRSF21, STAP2, ENOPH1, TGFBR2, ITGB5, DHRS7, SUV39H1, TLE1, TMEM97, FBXO7, RAP1GAP, ECH1,
PCK2, ACOT2, LDHD, MRPS16, LRRC41, POLE2, PROS1, TSPAN4, SLC7A5, TMEM109, SENP6, AURKB, TCERG1, PGAM4, HSPD1, PLEKHJ1, FAIM, TNIP1, LOC124907782, PAICS, SPRY2, GTPBP8, MGST2, MICALL1, FXN,
TPM1, BDH1, NRIP1, C2CD5, PYCR1, ABL1, GAS2, PSMB10, CDK6, PPP2R3C, SQOR, LPGAT1, GBE1, SPAG7, CHEK1, NNT, TM9SF3, PACSIN3, FIS1, SYPL1, NSMAF, PECR, PSAT1, ANXA7, PHF2,
USP22, HOXB9, SOAT2, PON2, TSPAN6, ITIH2, S100A4, C5, ERBB3, ZNF274, CDK1, MAPK1IP1L, HEATR1, INPP1, CASD1, ANP32B, NUP85, AGMAT, CMAS, PYGL, MZT2A, ASGR2, ASB9, GLRX, IGFBP1,
POLR2I, PPARG, SRC, A1CF, IL4R, MRPL12, ZW10, TCTN1, MZT2B, MAPK13, VDAC1, PSMA3, TOP2A, VIL1, GNPDA1, S100A13, TP53, MANSC1, APOH, APOA2, SCCPDH, SEC23A, NFE2L2, KIF11, RBM7,
PDIA5, HEBP1, ZBED1, TIMCC, FBXO5, NETO2, BMX, EXOSC8, SACM1L, F5, ALDH1A1, PTER, HSD17B11, UBE2E3, COA3, MYO5C, S100A9, FGFR4, MANEA, SMAD3, MRPS2, CRTAP, KCNK12, AMBP, UBA2,
MSANTD2, GAR1, TOR1A, MYLK, FAT1, RELN, NR2F6, NLRX1, FABP5, COL18A1, IARS1, IBTK, ALDH18A1, SKA1, STOML2, CCNJ, LAMC1, ABCE1, AZGP1, GTPBP6, SUMO4, RCN1, RAN, MED4, TIMM13,
UGDH, IFRD2, ECPAS, GLOD4, CNIH1, ACTR10, NID2, AHSG, MEX3C, PPM1H, KIF15, MRPL3, ATP7B, CLDN1, APOB, PPP2R1A, IPO5, MRPL19, CCNB2, PFAS, ATF5, CCT6A, KANK1, EEF1AKMT3, ARSL,
ADSL, EIF4E, COMMD10, REEP5, LMNB1, CHPT1, HDAC2, CEBPA, HGD, SINHCAF, MAP4K4, PTPN3, PSMC6, SPIN2B, ZBTB38, NUP54, PMF1-BGLAP, RAD23B, ATXN10, ERO1A, ASPSCR1, LYZ, SALL1, PRDX4, THBS4,
AGA, CEBPG, FOXM1, GRID1, SLC9B2, STAG2, GSTO1, FAM169A, SHMT2, WEE1, SERPINA7, ILK, TEAD4, DENND4A, NFKB1, HADH, AGPAT5, SERPINA1, CHURC1-FNTB, SLC27A2, PKIG, STEAP1, UFL1, TF, NME1,
NIT2, WDR43, CTPS2, MYRIP, MRPS7, NT5DC2, SMAGP, CKAP4, MBNL1, RANGRF, MRPL15, PUF60, CCND1, GCFC2, SLC7A11, TATDN2, RIOX2, G6PC3, NID1, ENOSF1, AIMP2, SPRY1, LYRM1, PEG3, ABCB7,
TM4SF5, DLK1, MAD2L1, NIPSNAP2, PPP1R8, FST, SLC35D2, ANAPC1, ANXA4, EPS8L3, DLGAP5, BNIP3, ZFP69B, USP13, ECI2, HSPB1, RHOBTB1, RRS1, MBNL3, ATIC, SMIM10L1, ACOT9, RFC3, SLC2A1, IGF2BP3,
SLC20A1, EML4, MTR, WDR82, CASP7, IDE, ZNF586, BPNT1, DCPS, CAMK2N1, FBN1, TNS3, RBX1, CCL15, GPX2, SLC44A1, NEK3, SNX17, URM1, ALDH5A1, SPATA20, IHH, SPC25, DEPDC1, PHGDH,
CST3, XIAP, ICAM3, PDLIM1, GYPC, IRAK1, SUCLG2, LAMB1, SLC2A3, ADSS2, ERH, NOP14, PIK3C2G, TIMELESS, GPHN, PBLD, CAAP1, HLF, HMGB1, F2RL1, SGSH, ATP5MC1, HKDC1, SREK1, SLC25A6,
FOXA2, TGFB3, UBE2E1, SELENOF, MMD, ANPEP, MED17, PLK4, SMN2, GNAQ, ANK3, RBP4, ACSL6, TXNDC15, POLR3E, HBQ1, MGMT, PACSIN2, SORBS3, FXYD2, ZFX, STT3A, MTHFD1, NUP88, VAV3,
ANKRD44, TTC19, RBM15B, TMED5, ANK1, ZFP2, SMCO4, RTCA, LAP3, FAM216A, ANKH, ZNF189, GYG2, APOA1, PRKAB1, GNG5, ADORA2B, SSUH2, ACSL1, KIF13B, SNX5, FLOT2, QDPR, CSF2RB, AASDHPPT,
OXCT1, P4HA2, FKBP10, SDC2, SLC7A1, DENND1A, UFC1, QTRT1, TFDP1, DNAJB14, PDZK1, EXOC5, RYR3, SLC43A1, TCEAL4, SLC3A1, MLH3, ERBB2, RWDD3, APOM, ARL2BP, YARS2, MTA1, MRPS35, FABP1,
SEMA3G, MTF2, IL6ST, UGT8, APOBEC3A_B, OGFOD3, TNPO1, ZNF134, LIN28A, STX17, ARL14, MXRA8, RAB15, FBF1, FCN1, TRIOBP, PRMT1, KLF1, TM4SF1, TP53I3, PFKL, MMRN1, PRPS2, CMPK1, MAP3K4,
SSBP1, ASGR1, MPDU1, THYN1, GIPC2, LOC124907012, WDR1, GATA4, SH3TC1, HNRNPD, DUSP11, MMP8, DNPH1, KCTD3, ZWINT, HNRNPA2B1, ITGAE, GLDC, PRRG1, RNF144A, BIRC2, PXMP2, BCLAF1, BTN1A1, CHD1L,
UTP18, TRPC3, EPB41L4B, GASK1B, ITGA2, ACADM, ANXA5, FAR2, CAPN15, PNO1, CTDNEP1, CX3CL1, SIRPG, NDST3, SEPTIN8, STX18, HDDC2, ALG5, TCEAL1, CARS2, EGF, TXNRD1, GTF2H5, MATN3, CPOX,
SPTA1, KYAT3, RASGRP1, UBXN8, WDR77, TMEM258, GPR35, STS, CCT7, RCC1L, EIF3J, NDUFA6, ZFP30, SNRNP40, ELOVL6, TNFRSF10D, WWP1, TAL1, GPC3, ACOD1, PHF14, CA9, SRSF3, GBP2, TTR,
IFNGR2, MRPS18B, ZCCHC10, SCRN1, TSEN2, DEAF1, WDR12, FOXE1, RFK, GRAMD1C, TRIM10, PUDP, IL18R1, TMEM123, UGT2A3, ISOC1, CNPY2, SERPIND1, IGFBP4, TUBGCP3, SRPX, RFX7, APOBEC3C, DKK1, SOX5,
SIAH2, ZZZ3, ANXA1, LSM5, CYTL1, ZNF324B, PIP5K1B, COL15A1, CCR8, ELAVL2, LARS2, TMPO, ANP32A, PLBD1, ARFGAP3, ITFG1, PPIP5K2, PNPLA4, GUF1, HGSNAT, CRYL1, RBL1, SHCBP1, COL6A2, OGFRL1,
ARHGDIB, ATP5F1A, GTSE1, NAP1L1, MAPK6, LSM7, EPRS1, IFT74, OTUD4, HSPE1, RAB33B, TNFRSF4, ITPA, C1QBP, ASCC3, PDGFA, RBMS3, MINPP1, VGLL4, ALX1, DCT, BUB1B, MARCKSL1, ALDH3A1, SRMS,
GCHFR, NIPSNAP1, BMP2, VTI1B, COL4A2, PCNA, BLVRA, USP12, MTARC1, HNRNPDL, ABCD3, MRPL16, VWF, XK, PNLIPRP2, NANOG, UTP20, AP2B1, PLA1A, CASC3, ST13, NLE1, GCNT3, DCK, HMGB2,
MAP4K3, SNRPA, CCNT2, LUZP2, CD99, IL32, RPS6KA3, LRP12, S100A1, PNRC2, PDGFC, MAK16, AGPS, TSPAN14, PDGFD, GPA33, SRPX2, UNC5C, FUT8, NCOR1, NEIL3, HMBS, AIMP1, SRP9, DEK,
TMEM144, SOX17, STK25, HNRNPA3, PRPF39, ZSCAN12, MINDY3, NSD2, ADRA2A, ING3, PMM2, B4GALT5, ZFAND1, RBBP8, SUSD6, CAPNS1, TXNDC5, MRPL23, PTGFR, SMARCE1, MAP4K5, CHIC2, TRMT11, WDR33, LGALS8,
URB2, CHAD, RBMX, GNG4, RPL10L, CAPZA2, MRPL39, SVIL, PIR, ISCA1, HNRNPM, NCAPH, PDCD5, CUL1, HSD11B2, MEGF9, HOXB7, APOBEC1, TMA16, FBXL4, DHX15, CYP7A1
